Gene list: Transmembrane Receptors Encoding Genes Enriched In Myelinating Oligodendrocytes PMID25186741
Species: Homo sapiens
Database: Enrichr library HDSigDB Human 2021
Study: PMID:25186741
Set type: gene signatures collected for Huntington's disease research
Resource: https://www.hdinhd.org/

Genes (18):
- DDR1 (discoidin domain receptor tyrosine kinase 1)
- EFNB3 (ephrin B3)
- EPHB1 (EPH receptor B1)
- ERBB3 (erb-b2 receptor tyrosine kinase 3)
- GPR17 (G protein-coupled receptor 17)
- GPR37 (G protein-coupled receptor 37)
- GPR62 (G protein-coupled receptor 62)
- GPRC5B (G protein-coupled receptor class C group 5 member B)
- IL1RAP (interleukin 1 receptor accessory protein)
- ITGB4 (integrin subunit beta 4)
- LPAR1 (lysophosphatidic acid receptor 1)
- OMG (oligodendrocyte myelin glycoprotein)
- PLXNB3 (plexin B3)
- PRKCI (protein kinase C iota)
- PRKCZ (protein kinase C zeta)
- S1PR5 (sphingosine-1-phosphate receptor 5)
- SEMA4D (semaphorin 4D)
- SEMA5A (semaphorin 5A)
